Gene set: CPC008 A549 6H-wortmannin-10.0
Species: Homo sapiens
Database: Enrichr library LINCS L1000 Chem Pert
Set type: genes differentially expressed after treatment with a drug or compound
Resource: https://clue.io/

Up-regulated or higher (152):
CA4, BEX4, POU3F2, DDX42, ZNF586, GTF2H2B, HSPH1, PPP1R14B, NOLC1, KCNN2, NRXN2, HFE, DGCR8, DERA, CLEC4A, TLCD3A, PRKCQ, EI24, ZNF91, COPS7B, MLLT11, GNAI3, DPT, CCNC, VCAM1,
ERBB3, EMG1, IGHA1, CCKBR, PLXDC1, MAP3K4, IFT122, CDKN1C, BAP1, CNOT3, CCDC59, APOBEC3A, CCL25, CCNA2, COCH, DHRS7, DLEC1, FAM53C, CACNA1D, ARG2, DDX27, ATP2B2, AZGP1, CERS4, ARID1A,
CASC3, GP2, RAB3GAP2, DDX52, BCL6, BNIP3, KCNK10, HAB1, USP22, RNH1, NDUFS3, POGLUT2, AKR1C2, ACOX3, CRH, EGFR, PRCP, TAOK1, ANXA11, BHMT2, TG, GTF2H3, PLPBP, DST, CTNNA1,
CLEC16A, ACO2, AIRIM, HMOX2, FOSL2, EDA, ETV2, ARHGAP11A, CYP51A1, OAT, AOC3, ADGRL4, PDE4A, ATG13, LEPR, RETREG2, ALDOB, C11orf71, H3C6, TRIM13, GNA15, TEDC2, FAH, FBXO24, GET3,
ALAD, CYP1A2, CD8B, EPOR, FOXN3, COL1A1, COL4A3, LHCGR, NOS3, MPC2, PTPRC, NPHP4, BTF3P11, ISOC1, CAPN10, XK, CBLL1, DICER1, MAMLD1, PDS5A, FZD9, ATP6V0E1, CNOT8, ATXN10, ELAC2,
CACNA1G, IGHM, DHRS12, PKP3, GHR, RPL23AP7, MELK, CFH, H3C11, ATP6V0A2, ARSD, PPP2R2D, C6orf62, POU5F1P4, PAGR1, CRISP1, FAM182B, DMTN, ELK1, ANKRA2, ART1, LHFPL6, AIF1, NPRL3, GBE1,
NEU2, CCNA1

Down-regulated or lower (110):
MAPKAPK2, FBXL5, DAXX, CERS2, B3GALT1, ARL3, EVA1B, NUSAP1, RAC2, PGRMC1, CEP135, FAT1, AKTIP, HOXB8, BLK, CDK5RAP3, SH3BP5, ECEL1, ABI2, AIMP2, FAM120A, CHD7, SNHG20, BCR, GABRR2,
CCL5, CDKN1C, HLA-DMA, AHNAK, ELK4, FGF2, USP14, GH1, LYRM1, ING1, LPGAT1, CBS, GRM5, CDK10, CEP57, EHMT1, CDHR1, GAPDH, RFX5, GNAL, DNAI2, CDK19, FKBP4, SLF2, CNOT7,
GPR137, NRAS, CREB1, SESN1, ALX4, ALDOB, TBC1D9, LINC01565, BBLN, TRIM38, TSKU, ASF1A, ERLIN1, GFRA3, TSPAN4, AURKA, FBXO11, DMAC2L, KDELR2, ACSBG1, TNFRSF4, FTSJ1, C14ORF56, CALM1, GNA11,
TMEM258, DSP, FAM149B1, ATP2A3, GNPDA1, CHD3, TBC1D1, CHL1, CALY, OXSM, ACTR5, CCNF, CNDP2, DUSP4, CISD1, XBP1, BMP6, CCNT2, ADCY2, JMJD6, ASPN, ALX3, BIN1, DR1, ATRAID,
DHRS7B, AASDHPPT, INF2, ARHGAP25, HAO1, CALM3, DPP6, TMCO1, ANK2, ATP6V1D
